# vinburnine

Organism: Homo sapiens
Source: DSigDB
Evidence: expression signature from Connectivity Map microarrays

Down in HL60 cells (1):
- APP (amyloid beta precursor protein)

Up in MCF7 cells (4):
EIF4A1, SNORA48, SNORA67, SNORD10

Down in PC3 cells (2):
CYP1B1, PPP3R1

Up in PC3 cells (16):
AMIGO2, SNAPC1, CXCL6, GLIPR1, NFKBIA, BIRC3, TNFAIP3, CXCL2, CCN1, CXCL8, IL7R, CXCL1, CXCL3, GPRC5B, INHBA, TGFB2
